# GATA4 OE MOUSE GSE66016 CREEDSID GENE 2657

Organism: Mus musculus
Source: Enrichr library TF Perturbations Followed by Expression
Set type: genes differentially expressed after knockdown, knockout, mutation or overexpression of the named gene
Resource: http://www.ncbi.nlm.nih.gov/geo/

Up-regulated or higher (273):
Myod1, Anxa1, Ext1, Wdr1, Thyn1, Gclm, Cd9, Cited2, Mien1, Slc25a5, mt-Co2, Mapre1, Fam120a, Uqcr11, Hmgn1, Anxa3, Srsf1, Acly, Sh3bgrl3, Rps26, Tubb2b, Psmb1, mt-Nd4, Pfn2, Gstm2,
Pdha1, Evi2a, Arl1, Npm1, Apeh, Pkm, Actr1a, Atp1a1, Sdc2, Mfge8, Lmna, Hspe1, Caprin1, Psma2, Cxcl1, Sumo1, Purb, Serbp1, Tpm1, Tpm4, Tubb4b, Rps27l, Hspa8, Atp5mg, Sf3b2,
Lypla2, Ndufb8, Gpx8, Rgs4, Rps19, Rasl11b, SAA3P, Rab2a, Mrps6, Snrpd3, Tuba1b, Pomp, Myl6, Gpc1, Eef1a1, Fblim1, Ahcyl1, Rap1b, Rps24, Aldh2, Abhd17a, Hprt1, Rps29, Npm3, Errfi1,
Ybx1, Hacd3, Mgp, Prr13, Capns1, Oat, Plekha2, Prdx2, Sumo2, Ugcg, Nrep, Got2, Olfml2b, Emp1, Prmt1, Pigx, Pygo2, Mrpl12, Psmb6, S100a11, Gja5, Id1, Tmem64, Rps2, Rps25,
Gpx1, H3f3a, H19, Erh, Msantd4, Tmsb4x, Nrn1, Psmd1, Trim72, Ndn, Eif3l, Rnf44, Rps4x, Cbfb, Sct, Ppme1, Ubl5, Hes6, Hspd1, Ass1, Tmem176b, Prdx1, Eno1, Rpl28, Klhdc2,
Snrpd2, Rps11, Mrps33, Skap2, Atp6ap1, G3bp2, Hnrnpl, Rps15, Igfbp2, Ppia, Rpl41, Slc6a6, Atp6v0e, Nfe2l1, Fkbp9, Cnih4, Pdpn, Ldha, Ier3, Tceal8, Fhl1, Sox9, Hmgn2, P4hb, Anxa2,
Six1, Tmx4, Brd3, Ndufv3, Gng10, Mif, Phlda1, Pfkl, Hnrnpc, Psmb2, Tead2, Psma4, Impdh2, Pabpn1, Hnrnpab, Pdia3, Aprt, Sspn, Rps3, Tbca, Ywhaz, Srsf5, Btg1, Cct6a, Dctn2,
Pip4p2, Rplp2, Rasa1, Stmn2, Armcx2, Prdx4, Gja1, Sec61g, Adnp, Cavin2, Calm3, Nptn, Psmb4, Sgk1, C1qbp, Gstp1, Carhsp1, Med30, Smim15, Snrpd1, Dync1i2, Idh1, Tra2a, Degs1, F2r,
Timp2, Fth1, Atxn2, Atp5f1c, Tmem50a, Mmd, Tpi1, Mgarp, Retreg1, Srsf9, Dynlt3, Hmgn3, Rps6, Zyx, Eif5a, Rpl9, Ccnb1, Lxn, Pno1, Fscn1, Nsa2, Bag3, Sec13, Irx3, Gal,
Park7, Psma5, Cstb, Spp1, Ppid, Cct4, Septin11, Lbh, Odc1, Pgm2, Cox6c, Eif4h, Akr1a1, Id3, Cetn3, Eif2a, Dynlt2b, Col8a1, Rpl19, Arpc3, Vdac1, Fam162a, Gabarap, Wsb1, Coxfa4,
Nfkbiz, Atp5mf, Sav1, Snrpf, Pgk1, Snx18, Tmem208, Igf2, Matr3, Galk1, Marcks, Tmem242, Sh3bgrl, Rpl27, Dynll1, Elovl5, Eif4a1, Rpa3, Atp1b3, Tmsb10, Pls3, Ccar1, Serinc1

Down-regulated or lower (278):
Aamdc Aars1 Acta1 Actc1 Actn2 Actn3 Adora1 Adprh Adss1 Agrn Aif1l Aldoa Antkmt Asb2 Asns Atad3a Atf4 Atf5 Atp2a2 Atp5f1b Atp5f1d Atp5mc3 Atp5pd Atp6v1e1 Axl
B2m Bag1 Bgn Bst2 Cacng1 Camk2n2 Casq2 Cav3 Cavin4 Ccdc134 Ccl5 Ccl7 Cd151 Cd164 Cd81 Cdc42ep3 Cdkn1a Cdkn1c Cdv3 Cenpb Chac1 Chchd10 Chrna1 Chrnb1 Chrng
Ckb Ckm Cmpk2 Coa3 Cops9 Cox14 Cox4i1 Cox5a Cox6a2 COX8BP Crip2 Cryab Csnk2a2 Cyb5r1 Dag1 Ddit3 Ddit4l Ddx24 Des Dhrs7c Dnttip1 Eef1g Egr1 Ehd4 Eif1
Eif2ak2 Eif3d Eif3f Eif4ebp1 Eif5 Endod1 Eno3 Fam171a2 Fam78a Farsb Fgf21 Fkbp11 Fxyd6 Gadd45g Gamt Gars1 Gbp3 Gnptg Gpnmb Gpx4 Grn H1f2 H2ac13 H2ac20 H2ac7
H2bc11 H2bc12 H2bc14 H2bc15 H2bc4 H2bc6 H2bc7 H2bc9 H3c6 H4c1 H4c11 H4c8 H4c9 Herpud1 Higd2a Hint2 Hrc Hspb1 Hspb2 Hspb3 Hspb8 Hsph1 Hypk Idh3g Ifi27
Ifit3 Ifitm1 Ifitm2 Ifitm3 Igfbp5 Inppl1 Irgm1 Iscu Isg15 Klf5 Klhl40 Klhl41 Krtcap2 Lgals3 Lgals3bp Litaf Lmod3 Lpl Ly6e Maged2 Mb Mcrip1 Mef2c Mid1ip1 Mitd1
Mrpl30 Mrpl53 Mrps34 MT-CYB Mtch1 Mustn1 Mx2 Myh1 Myh8 Myl1 Myl4 Mylpf Mymk Myog Ndufa13 Ndufa3 Ndufa5 Ndufa6 Ndufa9 Ndufab1 Ndufs3 Ndufs7 Ndufv1 Ndufv2 Nupr1
Ogfr Olfm1 Oxct1 Pcbp4 Pdlim1 Pdlim3 Pdlim4 Pgam2 Pgs1 Phf10 Polr2k Popdc2 Ppic Ppp1r14b Prkar1a Prnp Psat1 Psmc3 Psmc4 Lars1 Pttg1ip Pvalb Pwwp3a Reep5 Rhbdf1
Rnpepl1 Rpa1 Rpl10a Rpl18a Rpl23 Rpl27a Rpl32 Rpl35 Rpl39 Rplp1 Rps10 Rps12 Rps13 Rps5 Rps7 Rsad2 Rtn2 S100a10 Samd9l Sap30 Scx Selenos Serf2 Shisa5 Siva1
Slc25a3 Snhg12 Snhg5 Sod2 Sparc Srpk3 Ssr4 Ssu72 Stat1 Strap Svbp Taldo1 Tcap Tceal5 Tdrd7 Timp1 Tmbim4 Tmbim6 Tmem109 Tmem11 Tmem147 Tmem182 Tmem38a Tnfaip1 Tnnc1
Tnnc2 Tnni1 Tnni2 Tnnt3 Tpm2 Tppp3 Trib3 Trim25 Trim26 Trim54 Tspo Tuba1a Tubb6 Uba7 Ubb Uba52 Ubxn1 Unc45b Uqcc2 Uqcr10 Uqcrc2 Use1 Usp18 Utp11 Vps37b
Wsb2 Xbp1 Zfand2a

Study: GSE66016
